Gene set: GSE239844 8 V 0 CRIZOTINIB HUMAN
Species: Homo sapiens
Database: Enrichr library RummaGEO DrugPerturbations 2025
Study: GSE239844
Set type: genes differentially expressed after treatment with a drug or compound
Resource: https://rummageo.com/

Up-regulated or higher (823):
AARD ABCA3 ABHD8 ABLIM2 ABRAXAS2 ABTB1 ACADSB ACBD3 ACOX3 ACP7 ACTR1A ADAM9 ADAMTS1 ADAMTS6 ADAMTS7 ADAMTSL3 ADCY6 ADCY9 ADHFE1 ADPRHL1 ADRA1B AFAP1L2 AGA AGAP1 AGBL5
AGGF1 AIFM2 AKT3 ALCAM ALDH3A2 ALS2 ALS2CL AMDHD1 AMH AMOT AMOTL2 AMZ2 ANGEL2 ANKRD35 ANKRD36B ANKRD40CL ANKRD55 ANKRD6 ANKS1B ANXA3 AP5Z1 APOL3 APPBP2 ARHGAP25 ARHGAP28
ARHGAP31 ARHGDIB ARHGEF17 ARL4C ARMC5 ARMCX4 ARSJ ASB8 ASB9 ATG10 ATP6V0E1 ATP6V1C1 AZU1 B3GALNT1 BABAM2 BAIAP2 BASP1 BCAS4 BCAT1 BCORL1 BDH1 BDNF BFSP1 BGLAP BLTP1
BLVRA BMP4 BMPR2 BOD1L1 BRF2 BTN2A2 BTN3A1 BTN3A3 C10orf88 C12orf57 C1orf216 C22orf39 C3orf18 C4orf54 C5orf24 C8orf48 CA8 CACUL1 CADPS2 CALCOCO1 CALD1 CAPN6 CAPSL CASC3 CASZ1
CCDC102A CCDC146 CCDC154 CCDC180 CCDC184 CCDC28B CCDC92 CCDC9B CCNJL CCSER2 CD24 CD302 CD40 CD63 CD7 CDH18 CDK15 CDK19 CDKL2 CDS2 CDYL2 CELF2 CEP295NL CERCAM CFAP43
CGNL1 CHIC1 CHRDL1 CIMIP6 CKB CKMT1A CLIP2 CLSTN1 CNN3 CNNM2 CNNM3 COBL COG4 COL11A2 COL18A1 COL6A1 COL6A2 CPEB2 CPEB3 CPNE8 CPQ CPT1A CRACDL CRAT CREG1
CRISPLD1 CROT CSF2RA CSMD3 CSRNP1 CSRNP3 CST7 CSTB CSTF2T CTBP2 CTDSP2 CTDSPL CTIF CUEDC2 CUL7 CYB5R5 CYP11A1 CYP27A1 CYP39A1 CYS1 CYTH3 DACH1 DAG1 DAZAP2 DCAF6
DCAF8 DCTN1 DCTN4 DDX17 DDX47 DEDD DENND10 DENND2C DHTKD1 DHX57 DHX58 DISC1 DKK3 DLC1 DLG5 DLX1 DNAH1 DNAJB12 DOCK1 DOCK10 DOK4 DOK7 DPY19L4 DRAM1 DRC8
DSTYK DUSP10 DVL2 DYNC1I1 DYSF DZIP3 ECHDC3 EDN1 EFHB EIF2AK2 EIF4EBP2 ELAVL2 ENDOV ENPP4 EPB41L3 EPHA7 ERC2 ERFL ERICH6 ERLIN2 ERO1B ERP29 ETFBKMT ETNK2 ETV7
EXOC7 EXOSC1 EZH1 F8 FABP3 FAM110B FAM114A1 FAM114A2 FAM228B FAM25G FAM43A FAM50B FAR2 FASN FAXC FAXDC2 FBF1 FBXL17 FBXL18 FBXL7 FBXO27 FCHSD1 FFAR4 FGF14 FGF18
FGFR3 FGGY FHIP2A FIG4 FKBP10 FLCN FLNA FLNC FLRT2 FLYWCH1 FN3K FNBP1 FOXD1 FOXJ2 FOXL2 FREM2 FRS2 FSTL3 FYN FZD2 FZD7 GAB3 GALNT15 GBP1 GCNT4
GHSR GIT2 GLIPR1 GMNN GMPR GNAI2 GNG4 GNPDA2 GNS GOLGA3 GOLGA7 GP1BB GPAT4 GPBP1 GPR156 GPR161 GPR162 GPR176 GPR39 GPRASP2 GPRIN2 GRK5 GSDME GSTM2 GSTM4
GSTT2 GSTT2B GXYLT1 H2AC4 H2AC7 H2BC4 H2BW2 H3C7 H4C15 HDAC7 HDX HECTD3 HENMT1 HERC5 HES7 HFE HGSNAT HHLA1 HINT3 HLA-B HMGCLL1 HMGN5 HRCT1 HS3ST4 HSD17B6
HSD17B8 HSPB8 HSPG2 HYCC1 IDH3B IFI35 IFI44 IFIT1 IFIT2 IFIT3 IFIT5 IKBKB IKBKG IL11RA IL12RB1 IL17RC IL31RA INPP4B INSYN2A IQCN IQSEC1 IRF2 IRS1 IRX2 ITSN1
JADE2 JAKMIP3 KAT2B KAT6A KCNAB2 KCNF1 KCNH1 KCNH3 KCNV1 KCTD10 KCTD19 KCTD2 KCTD7 KGD4 KIAA0319 KIAA0408 KIAA1217 KIAA1614 KIAA1671 KIF21A KIF3C KIRREL1 KLF12 KRT39 KRT7
KRT80 L3MBTL1 L3MBTL4 LACTB LAG3 LAMA1 LAMB3 LAMC1 LASP1 LAYN LCA5 LDHD LEF1 LGALS12 LGI2 LIMD2 LIN7A LLGL1 LMAN2 LMNA LOC102724428 LPAR6 LRIG1 LRMDA LRP12
LTBP4 LURAP1 LY75-CD302 MAGED2 MAGED4 MAGI1 MAGI2 MAMDC2 MAML1 MAP1B MAP3K12 MAPK8IP1 MAPK8IP2 MARVELD1 MB21D2 MCOLN2 MCOLN3 MCRS1 MECOM MED23 MEF2D METTL25 METTL27 MEX3B MFAP3
MFNG MGAT5B MGST3 MICALL2 MICU1 MICU3 MINK1 MKNK1 MMP12 MMP16 MMRN2 MOGAT1 MOGAT3 MORF4L1 MOXD1 MPG MPZ MRC2 MRPL33 MTCL3 MTMR4 MTMR9 MTX1 MUSK MXD4
MYH9 MYL9 MYLK MYO1E MYOM2 N4BP3 NAALAD2 NAGK NANOS1 NAV1 NAV2 NBEAL2 NBPF11 NBPF12 NBPF26 NBR1 NCAM2 NCKAP5L NDEL1 NDRG3 NDST1 NEUROG2 NEXN NFKB2 NHLRC2
NID1 NIPSNAP3A NMNAT2 NOD1 NOTCH2NLC NOTCH2NLR NOVA1 NPIPB9 NPRL2 NPY1R NQO1 NRCAM NRROS NSFL1C NSMCE2 NTNG2 NUAK2 NUB1 NUP214 NXN NXNL2 OAT ONECUT2 OPHN1 OPTN
OS9 OSBPL10 OSBPL6 OSGIN1 OSR2 P4HA3 PABPC4L PACRG PAFAH1B1 PAIP2B PARD3B PCDH9 PCDHA11 PCDHAC1 PCDHAC2 PCYOX1 PCYOX1L PDCD4 PDE6A PDGFA PDGFC PDPR PECR PEG10 PFKM
PFN2 PGR PHACTR2 PHC1 PHETA1 PHF7 PHLDB2 PI4KB PIAS3 PID1 PIK3AP1 PINK1 PLA2G15 PLAAT1 PLCD1 PLCL1 PLEKHG5 PLEKHH2 PLEKHO1 PLLP PLPBP PM20D1 POMK POMT1 POMZP3
POTEF PPARGC1A PPFIA2 PPHLN1 PPM1E PPM1H PPM1M PPP2R2D PPWD1 PRICKLE1 PRKAB2 PRKD2 PRKG1 PRKN PRLR PROCR PRPF6 PRRT3 PRRX2 PSG4 PSG5 PSMB9 PTGES2 PTMS PTPN21
PTPRC PXDC1 PXDN PYCARD PYROXD2 QARS1 QKI QPCT RAB40B RAB5B RAB9B RADX RAPGEF2 RAPGEF3 RASGEF1A RASGRF1 RASSF4 RASSF9 RBM11 RBMS3 RCAN2 RCOR3 REEP1 REEP3 RGS12
RGS20 RIGI RIMKLB RIMS2 RNF144A RNF181 RNF185 RNF20 RNF32 RNF38 RNLS RNPEP ROBO1 ROPN1B RORB RPS6KA6 RPS6KC1 RRAGC RRBP1 RSAD2 RTF2 RTL5 RUFY2 S1PR5 SAMHD1
SANBR SARM1 SAT2 SBF2 SCIMP SCRN3 SDC2 SEC24C SEC31A SECTM1 SEMA7A SENP1 SENP7 SEPTIN4 SERPINI1 SERTAD4 SETDB1 SFRP4 SFXN3 SGCB SGCE SGK3 SH3BGRL SH3BP5L SH3D19
SH3PXD2B SHISA5 SIPA1L3 SKIDA1 SLC11A2 SLC15A3 SLC16A2 SLC22A15 SLC2A6 SLC38A12 SLC44A2 SLC4A11 SLC6A4 SLC7A8 SLC9A2 SLFN12 SLFN14 SLIT2 SMAP1 SMARCC2 SMG6 SMIM19 SMIM43 SNAP47 SNCG
SNRPN SNX8 SORT1 SP5 SPAG16 SPNS1 SPOCK1 SPOCK3 SQSTM1 SRGAP2 STAM2 STARD9 STAT5A STON1 STRADA STRADB STX11 STX6 STXBP6 SUFU SUSD5 SWAP70 SWI5 SYCE1L SYNM
SYT14 TACC1 TAF1C TAF7 TAF9B TAX1BP3 TBC1D9 TBX1 TCEA2 TCEAL6 TDRP TENT2 TESC TESK2 TFDP2 THBS3 TIAM2 TIGD6 TIMP2 TLCD4 TLR9 TM2D2 TMEM106A TMEM120A TMEM169
TMEM184B TMEM200B TMEM25 TMEM255B TMEM44 TMEM52B TMEM82 TMSB15C TMUB2 TNKS2 TNNI3 TNNT1 TNRC6C TNS3 TOR1AIP1 TOX TP73 TPM2 TPRG1L TPRN TRAK2 TRAPPC1 TREX1 TRIM17 TRIM23
TRIM3 TRMT44 TTC7A TTLL7 TTYH3 TUBA1A TUBG2 TULP3 TUSC3 TVP23C-CDRT4 UBE2E2 UBL3 UBTD1 UCN UFC1 UNC13D USP32 UTRN UVSSA VAMP2 VAT1 VCF1 VDR VEGFC VIRMA
VMA22 VPS33A VPS45 VWA3B WASHC2A WASHC5 WDR11 WDR17 WDR48 WDR6 WDSUB1 WIPI1 WNK4 WNT3 WNT9A WTIP XAF1 XPC YIPF3 YPEL5 ZBTB18 ZBTB38 ZC4H2 ZCCHC24 ZDBF2
ZFC3H1 ZFP28 ZMAT1 ZMIZ1 ZNF185 ZNF219 ZNF268 ZNF300 ZNF365 ZNF385B ZNF418 ZNF462 ZNF470 ZNF470-DT ZNF608 ZNF610 ZNF687 ZNF70 ZNF738 ZNF76 ZNRF1 ZSCAN23 ZSWIM8

Down-regulated or lower (1189):
CEACAM6, LMAN1, ABCB7, METTL17, DERL3, MAP3K9, BMPR1B, LRIF1, ZNF839, RASGRP1, BPNT1, PCDHGB1, SLC39A4, MEIS2, SRSF8, LYPLA1, SAPCD2, PAPOLA, NIPSNAP2, AKR1B10, CMBL, TLNRD1, TMC1, IPPK, RGS17,
UBXN10, MAML3, CAPN15, FKBP3, EMSY, TGFA, SACK1A, THEM6, IMMP2L, PEPD, CSNK1G2, ZNF34, TTC8, HNRNPD, RFT1, PSMC6, TXNL1, TMEM258, C1GALT1, CYCS, FBXW9, TENT4B, PPARG, KRT13, RAB38,
BTBD3, ARHGAP32, ZNF649, CLCN5, ZNF324B, GDF11, GTPBP10, DYNLT3, PRPS2, SOX2, JKAMP, MRPL57, FAM76B, AKAP11, L2HGDH, DROSHA, CCDC70, TGFB1, PLA2G12A, FCRL3, ZNF507, MMP10, CYRIB, CDKN2A, TYW1,
EVL, DTD2, SPCS2, LUZP2, HDHD2, PTK2, NUP98, GALNT3, THUMPD1, NOX5, NAT14, CD53, FLRT3, CCDC90B, CDK2AP2, DNAJA3, ZNF195, STRN4, HNF1B, PRSS2, NR5A2, TBC1D16, SLC6A8, BBS1, ZNF718,
TRABD, TFR2, CCNT2, FCGBP, MDH2, KLHL8, ADGRE2, GCNT3, PCDHA4, SMIM15, CWC15, STYX, ATG14, SLTM, SOCS3, PIGX, SDR39U1, SEL1L, FAR1, AGMAT, SRPRA, PDZK1IP1, PHF21B, C11orf24, IFT88,
MMP1, PCDHGA11, PSMB5, TRIT1, RPL36AL, ZNF239, SERTAD1, SMIM11, AP5M1, UNC5CL, PRICKLE2, SH3GL2, HPDL, AMFR, STC2, CFI, TSPAN8, TRNP1, JMJD7, HTR3A, GEMIN7, MRPS35, MRPL49, IFNGR1, DESI2,
FGF19, SPINK1, CFAP46, SERPINB13, GPNMB, COQ6, S100A12, SELENOI, SLC19A2, TMED8, HIF1A, MPV17L2, DNAJA2, TRAPPC8, C4B_2, TELO2, IGSF9B, HHATL, ZNF525, TCHH, BCL2L14, CPSF2, SEC11C, PTGES2, EMC10,
ATP6V1D, CCDC71L, UNC5A, CLPS, DICER1, FOXA3, IL1R1, SERPINB4, RGS2, CIMIP2C, ZMPSTE24, MMEL1, MIPEP, DNAJB1, LSM12, JADE3, MOGAT2, RPS2, DDIT4, MILR1, ZNG1E, RALGAPA1, SURF6, NARS1, ANKRD42,
ARL10, OTUB1, ENTR1, MTLN, ATG2B, SLC6A14, SHOC1, PLEKHJ1, CLBA1, RPP25, TOX3, CILP, KPTN, TTC12, RPL12, SLC35C1, HOXA7, KDSR, SCRIB, GAREM2, IRF3, LRP3, NDUFB1, SLC44A4, MRPL30,
FOXO1, ADIPOQ, ZNF557, NCBP1, EIF3J, COQ7, XXYLT1, CLCF1, STRIP2, BTBD2, IFITM1, ELL3, RRN3, ENAH, EXOC5, RBBP8, HOMER2, ZNF592, RPL15, AGO2, DNAJC5B, DHRS3, EFNB2, ZFR, STING1,
OSMR, EPHB4, S100A9, THAP12, CDH11, FBXO4, NIM1K, PLIN2, CHD7, SULT1A3, TMEM154, FOXL1, HNRNPC, CCNE1, ABCA12, BAG5, AGXT, RCOR1, C19orf81, ZNF589, SSU72, NLRP12, TLL2, BUB1B-PAK6, ZNF614,
PIGN, YRDC, MTMR6, TREM1, MID1IP1, MEF2A, CASP4, COL22A1, SAV1, KNOP1, CTSC, APEX1, PPP2R5C, CHAC2, AHR, VWA8, VEGFA, ATP5F1D, ZNF587B, MED16, GMDS, DDX53, PNPT1, ANGEL1, PAM16,
POLR3K, KRT4, RPGR, ZCCHC4, ARL14, SH3BP1, CYP4F11, SYT12, SULT1C4, AP3D1, ARFIP2, BARX2, MRPL52, TRIP11, PNPLA4, DDX10, IFI30, KNDC1, SUB1, KCNQ2, PIK3C2A, AEN, MAPK15, CA9, HILPDA,
DOT1L, LRRC61, CACNA2D3, C11orf58, ZNF277, BHLHE40, TOP2B, STX1A, TXNL4A, CAPN5, KCNG1, PELI3, SPTBN2, ZNF436, SLC18A2, EDAR, VPS18, EED, NUP210, NIPAL1, ACSL4, AFG3L2, PNMA6A, DENND2B, P2RY6,
NLRP11, FOCAD, TTC9C, TMEM138, PDIA5, RPUSD4, YY1, SNORC, PPP1R1B, YDJC, HADHA, NUDT8, PCDHGA10, KAT5, PELI2, DCAF4, SGPP1, TBCCD1, PIK3C3, ARHGEF38, TMEM200A, IER2, KCNQ3, ZNF92, UBA6,
AKT1, ANXA2R, GRSF1, TIGD5, TAF4, PRSS3, METTL26, ZNF629, PPP1R35, SETD6, PNMA1, IL1RAP, FSAF1, AMN, KLHDC7A, SPRED3, CACNA1E, FBXO45, BHLHA15, DEXI, TCN1, ESYT2, CEBPB, TMEM179B, KLRC1,
PPP1R10, SH2D3A, TOR3A, LYSET, ZFYVE21, HIPK3, CNOT6L, MRPS34, HGH1, PPTC7, NECTIN1, CP, HKDC1, SIDT1, TMEM123, GPAA1, CLDN2, HS2ST1, BCL3, CMPK1, TRMT112, ENOSF1, RAB1B, ZFP82, NDUFS8,
PAQR5, ZBTB1, ZNF331, MIDN, NDUFV1, DEFB4B, NAA30, BRF1, FOS, TTI1, FUT4, CEPT1, LY6D, UQCC4, RELCH, NDUFB10, ATP2C1, TNFSF11, RPS29, CLIP1, ZNF433, CHCHD10, TMEM239, SLC25A39, SYCE2,
RPS6KA4, ABTB3, DUSP6, IL18R1, IL1R2, ZNF273, FREM1, DPH5, ACP6, HABP2, TMEM260, ACOX2, CFAP97, MATCAP2, PRMT3, ISLR, AGTRAP, TMED10, FDX1, RDH11, H2BC11, RBFA, ACER3, ASAP1, DHRS7,
ANKZF1, ATP9B, LETM1, SELENON, RUVBL1, TMEM45B, SLC33A2, CCNI, NEU3, METTL3, CCDC88C, MRRF, CACNG3, INO80C, GFUS, HSF1, COL27A1, PTGER2, RPLP1, KLK4, ADNP, OPLAH, MRPL1, IFT22, KITLG,
LOC102724023, MAF1, CIB1, S100A14, ANGPTL2, LONP1, VLDLR, RCE1, BCL11A, PPP1CA, GALC, NPW, GMFB, DYNC2I1, INSR, FOXI3, EREG, ANKRD49, POLR1D, ZNF276, STIP1, PPP2R5E, HDDC3, SERPINB1, SLC44A5,
DUS2, CCM2, SERPINB3, DEFB4A, EPHB1, BCL6, HLF, SOCS4, STUB1, ITIH4, SELENOF, USP17L7, KLF10, CXXC1, FBXO6, PLEK2, FOXA2, SERPINB7, TIMP3, SMAD2, ANKRD27, TIPIN, CDC42EP4, IRF8, NDUFA5,
RLF, LY6E, EDEM3, CTU2, BTBD7, DENND4C, SETD3, SPTLC2, MAN1A1, ZBTB25, YTHDF2, SMAD4, TOP1MT, DDC, NALF2, THBD, FGG, GSPT1, PPY, PPP1R36, MRPL21, TM4SF18, GALP, RFLNB, HSBP1L1,
CNOT1, BRIX1, EEF1AKMT4, SLC43A3, UPF1, PRMT6, MOAP1, NEK9, TRMT61A, PPA2, STAU1, ZNF48, TMEM231, PNRC2, ZNF765, ZNF800, LRRC31, METTL9, BRME1, LRRC8D, ACTR3B, SERPINA3, LIFR, TIA1, DNAJC21,
CHD4, KLC3, EVI5L, ATAD3B, FCF1, CNTN3, NARS2, KATNB1, MARCO, PYCR3, DDX24, CHORDC1, FGF11, APLP2, FBXO2, CASK, SOCS6, PPFIA3, CARMIL1, CNKSR3, WDR20, ELP2, MMP28, SORD, NFXL1,
TNFSF14, MOB3A, CXCL17, UBA5, STS, ZNF410, GLB1L3, YIF1A, PCNX1, RPL17-C18orf32, TMEM52, MAP3K21, UGGT2, PKNOX1, WNK2, GJB2, CPB1, DDX28, NFYA, PTGIS, HLA-DOA, ACSL3, DEGS2, PDK3, RBM25,
TG, GPC6, FAM162A, ASRGL1, LCLAT1, MUC1, CASP8, DNAAF11, CCDC120, PNPLA8, TMED1, JRKL, PRNP, SYNJ2BP, MARS2, ZC3H4, ARHGEF39, ASPH, FECH, ALX3, PELI1, MAN1C1, NRDE2, EEF2KMT, GRPEL1,
FZD9, CHRAC1, KLRC2, EEF1G, DHODH, WARS1, SELPLG, SEC11A, RBAK-RBAKDN, MIDEAS, NPIPB11, KYAT3, KRABD1, GNAQ, DCK, NYAP2, MTHFD2L, ADGRF5, XRCC3, MAP4K5, KLHL9, BBOX1, RPS6KB2, PLCH1, MT1X,
DNAL1, PNMA8A, RRAGA, SEMA4B, EXT2, TNNC1, MPV17L, PAN3, PUF60, JAK3, SLC16A7, ERN2, MAP2K1, GANAB, SLC25A15, RALB, ABCB8, EIF4E, ZNF780A, MACROD2, VIPAS39, ZNF41, LONP2, MPZL2, GNL3L,
DLST, GREB1L, FABP4, AREL1, PLEKHH1, CLNS1A, SYTL2, NUDT19, SIRAL1, XRRA1, EXOSC4, SLC16A14, NUMB, H3-7, HOXA11, ZNF326, ATP5F1A, TIAM1, NPC2, C2CD4A, TBX15, CTR9, CPAMD8, SH3BGRL3, LRWD1,
RHAG, MTA2, RNPS1, PRSS58, GCSH, BORCS8, DLC1, PITPNC1, ZNF407, SGK3, GYS1, BRMS1L, SLC38A5, RBPMS, RMP24, SFTPB, IL17D, TLX1, GJB3, STOM, PDF, SNAP25, TIMM21, KRT6A, TIMM17B,
FLAD1, G2E3, GLB1L2, PPP6R3, ACVRL1, GCH1, ABCD4, DYM, NACC1, GART, CD81, RBP1, ATP5MJ, SPATA31E1, GATA6, RINL, ADCY8, SDHAF1, PIGR, C20orf141, SRSF12, STAT4, HAS3, EFR3A, DNAAF2,
BIN1, APOL1, MS4A8, BAHD1, ELL2, RPS4X, FXN, LAS1L, C8orf33, CTSL, ZNF764, PIGH, SLC37A2, BPIFA1, MTA1, GPAT3, SLC37A3, BCAT2, EIF2S2, PPM1J, HDIP1, DMRTA1, ATP10A, NDUFV2, INPP5D,
SDHAF3, ZNRF2, SLC35F2, MALL, PTPN22, CPSF1, FCGR2A, DFFB, TRIM10, ASB7, DCAF7, UTS2, PTDSS2, MUC5B, DOK5, MAP10, E2F4, SLC37A4, MRPL36, FBXO34, POLR2H, RNF138, NAA50, LGALS9C, CDC42BPB,
GTF2A2, NR2F1, ATP1A4, GLDN, M1AP, RPN2, COQ9, GNB2, LENG9, LHX1, IFT43, PRG2, SFXN5, NDUFAF1, C11orf98, FEZF2, ZCCHC2, EMX1, F12, ST3GAL1, SIK3, RPRD1A, IDH3A, CIPC, PPARGC1B,
FAM120A, GATD1, ANXA4, GCHFR, ZFP36, BARX1, RNASE1, LRATD2, VPS4A, EPOP, VPS51, SNX5, DMKN, CEBPA, TBC1D30, DCPH1, NKAIN3, VPS26B, DHRS9, DPEP2, FBXL6, AIM2, ESPN, SPRED1, TUFM,
FASTKD3, HSDL2, SYT3, ZNF558, ITGA5, CPLX1, YWHAB, TRABD2B, ZACN, P4HA1, POLR3E, MTIF3, TMEM69, ALKBH8, DNMT3B, SKAP2, EXOSC6, MFSD2A, SMPDL3A, RPL4, COA4, ARPIN-AP3S2, ZBTB35, B4GALT5, TESMIN,
DNAH11, ABHD13, POLGARF, PLAUR, ANGPTL4, CEBPD, LAMTOR1, MYBPC2, ZNF845, S1PR1, ZNF160, PCCB, SERPINH1, PCSK7, ZNF761, BCL2L15, UCKL1, EIF4G3, GFM1, DMD, RIOX1, PTPN2, ARHGAP44, ZNF701, SUPT16H,
B3GAT1, MTRF1, ITM2B, DGAT1, NCBP2, PECAM1, ALKBH2, TAOK3, SMARCA4, TXNDC17, FCGRT, KTN1, MYCBP, MSX2, SMCO4, SLC19A1, CCNB1IP1, APLNR, POC1B-GALNT4, ZNF593, RMDN3, LRP8, ZNF280C, FAM20A, ANKS6,
RPS6KA3, TGFBR3L, SNAPC1, SAMD3, KCNN2, ADNP2, SLCO5A1, MYO1B, MRPL39, IMPACT, ENOPH1, HPGD, ABCB11, MAX, EFNB1, EEF1D, TMEM91, GPHN, VPS37D, NAAA, ITGB3, TUBB3, RPL36A, MLH3, MRPL20,
SAYSD1, TRNT1, SART1, SURF2, IFI16, FUT8, VTI1B, TEX36, CDKL1, PUS3, OPN3, CELF1, POFUT1, BZW2, C1orf50, ARL17B, MIMS2, EGLN3, ATP6AP2, CARD6, SPATA33, SBNO2, CFAP73, PKIB, NUTM2F,
FGA, YLPM1, TMEM216, PPM1A, NRARP, CDH23, MNAT1, GPR132, MARK3, ADH1C, ACACA, FEM1C, PPP4R3A, CDKN2B, MMD, NAT10, RELA, B3GALT5, PIAS2, FGL1, APRT, PLIN4, FIP1L1, CPNE5, GSDMC,
MBD1, SCOC, PREX1, RPE65, PANX1, SPRR2F, CCNK, BCKDHA, NETO2, ZNF146, NEDD8, GOLGA8B, TMX1, ENTPD5, NSUN2, HEATR3, CEP41, ITGB7, CYP2B6, CRACR2A, ERI2, UBE3A, CPNE7, S100A8, POLR2E,
B4GALT2, GON7, DUS4L, NUP54, ZFAT, FGB, RPL37, BCL11B, PDIA3, GPT2, WDR90, TRMT13, NXPE2, VAV3, RASL10B, CRYL1, TMED5, ZNHIT2, PGK1, CD2AP, NAMPT, SLC8B1, MTFMT, DEPTOR, CLPB,
ZNF101, RSBN1, USP7, NDRG1, SCFD2, MED6, CSTF3, CDK8, ADORA1, GAB2, PSPC1, CDH19, S100A2, CSDE1, SFXN4, HOOK2, ZNF250, TRIM40, WDR4, SPINDOC, ISM1, NDUFA2, RTRAF, GOLM2, PARP16,
MED30, CLASP2, SLURP2, WDR91, NME4, KLF5, KMT2E, ZNF16, TRIM15, KIAA0825, JCAD, ARRDC4, ISCA2, PLA1A, PARP4, MYBPH, GSTCD, MAPK1IP1L, CLN6, WDR89, PALB2, CEP72, RRP1B, PODNL1, BFAR,
HIGD1A, PRRG1, SLC39A9, NIPAL4, SPDEF, PLG, ZFP69B, SLX1A, APOC1, MBTPS2, ZNF696, CSKMT, ALDOC, DHX34, ZNF165, PAK4, TIMM8A, PTGR2, LOC112694756, DPY19L1, NUBP2, POC1B, LBP, OSGEP, KCNK13,
SERPINB2, ZNF783, RGS16, UNC5C, EMC9, SIPA1, DCP1A, CEP104, IL33R, CLPX, LCP2, RIN3, SERGEF, PCF11
